# Pexidartinib (hydrochloride)_NCI-H2347

Organism: Homo sapiens
Source: Harmonizome dataset Tahoe Therapeutics Tahoe 100M Perturbation Atlas
Set type: drug perturbation
Association: gene-drug perturbation associations by differential expression of gene following drug perturbation
Measurement: gene expression by RNA-seq

Pexidartinib (hydrochloride) perturbation in NCI-H2347 cell line (Tahoe Therapeutics)

Increased expression (100):
NDRG1, HMGA1, FN1, GRB10, TSC22D2, ELL2, GPRC5A, UBA6, NAMPT, FAM13A, DCBLD2, PABPC1, DTNA, ERRFI1, IGFBP3, LDHA, ARRDC3, MAL2, SLC2A1, MBOAT2, RNF145, GBE1, FNDC3B, ASPH, LAMC2,
BHLHE40, TMBIM6, CD46, ERO1A, BNIP3L, ZFP36L1, CCNL1, NUP58, FHIP1A, RICTOR, PLOD2, DHX15, MSN, RBPJ, FOSL1, POTEF, MXD1, NRIP1, TRIO, ATP13A3, RUNX1, SEMA3B, TFG, PLP2, UGCG,
KMT2E, RPS2, TACSTD2, SLTM, KDM6A, ALCAM, AREG, HUWE1, NR3C1, EEF2, MIER1, CLDN4, SEMA3A, ARHGAP29, ADAM9, SEC23A, HOOK2, NCKAP1, PLAU, MSMO1, CLIP4, CDK17, PGK1, EIF4G2, ITCH,
NAV2, PHLDA1, MAP4K5, SLC2A3, UBE2E2, QKI, MCTP2, ZNF292, FTH1, HERC3, MRPS6, MBNL1, EREG, ADGRG6, SACK1A, PARP8, NFKBIZ, RHOF, FAM3C, KLF6, RAD23B, ECT2, FEM1C, SPTBN1, CENPF

Decreased expression (100):
PTMA, HSPA5, UBC, GAPDH, TMSB10, HSP90B1, TPT1, AHNAK, FTL, CANX, SQSTM1, TMSB4X, RPS27A, FBXO32, S100A10, EXT1, RPL34, WSB1, RPL8, RPLP2, S100A6, EIF1, TM4SF1, SAMD4A, RPLP1,
RPS29, SDC4, TPM4, NPM1, HLA-B, RPS13, RPL23, RPS6, OGA, IFI16, CD2AP, MYL6, RPS23, ARID4B, GOLGB1, CALM2, RPS8, CAVIN1, ANXA2, DSCAM, HNRNPU, LMNA, HNRNPH1, GNB1, RPL36A,
RRBP1, HLA-E, RPL9, EEF1D, KDM3A, RPL35A, NUCKS1, EIF3A, MDK, H3-3B, HDLBP, SOX4, RPL19, RAD21, RPS21, UBR5, ENO1, BASP1, CSTB, RPL31, KRT7, RPS10, RPS3, RPL38, VCL,
CTNND1, HMGB2, PDIA4, FBXL20, ZFAND3, RHEB, S100A9, LMO7, BZW1, LPP, RPS24, RAB1A, FBXO34, CALU, IFI27, PARP14, RAB11FIP1, RPS16, CALR, CD63, MAP3K13, F11R, RPS25, MYO1E, PRRC2C
